Organism: Homo sapiens
Source: Harmonizome dataset LINCS L1000 CMAP CRISPR Knockout Consensus Signatures
Set type: gene perturbation
Association: gene-gene associations by differential expression of gene A following perturbation of gene B
Measurement: gene expression by L1000 assay

Increased expression (249):
DEGS1 LSM5 TIMM22 RNPS1 DDAH1 NVL ADCY1 TFPI2 AZGP1 IPO13 RNF167 NAV2 VEGFA DIPK1A HLA-DQA1 HTRA1 CTSZ SPRED2 CTSD LBH GREB1 TM7SF2 MINK1 QPCT PTK2B
CCL20 TMEM158 METRN BPHL GRINA BEX1 PCP4 TTC39A CD1E NETO2 NDRG1 DCT MAOA SH3BGRL3 ARG2 CYP27B1 THBS2 RORA CD9 ZYX CD7 ASS1 XIC TGFBI PYCARD
SPON2 BBLN MARCKSL1 GPR183 NOTCH3 UCP2 HPN GNMT ZNF331 CD4 WDTC1 SRRM2 RGS10 VTCN1 GATAD2A TXLNA CHFR SOAT1 SEZ6L2 CNPY3 FXYD2 HIP1 JUND BPIFA1 BCAT2
MAP9 TLN1 ABAT SLC3A1 PLIN2 RNF128 TNFAIP3 LAMB1 ARMCX1 TUBA4A STC1 SNAP25 PLXNA1 CDH2 G0S2 RTN2 DPP4 SHOX2 ANGPTL4 CCNI TRIB2 P3H2 LSP1 SDCBP NOTCH1
PARM1 BCHE BRD4 CA12 MICAL1 ZNF580 CCR2 ST3GAL5 ESYT1 ARID1A PFN1 CD8A KDM6A SLC7A8 MYH9 ARF3 STUB1 H2AZ2 COL9A2 E2F3 CLEC5A CEMIP CLIP2 SLC4A3 COTL1
CCN3 ENAH ZSWIM8 DGCR8 ERBB4 NACAD NEO1 ZDHHC4 PHACTR1 DEPTOR CYP1B1 CX3CR1 CES1 SIGIRR VGF HSPH1 ARHGAP22 HOMER2 MAP2K1 PPP1R16B ATP2A3 DUSP8 CTNND1 CD1B SERPINB2
AP3M2 IL2RG REPIN1 IRX5 RGS4 RAD21 KIF1A AREG TSPOAP1 AGRN TRAPPC6A SMG7 EPHX1 CDHR1 SMC1A C2CD2 LCP1 INHBA MYO5A NEFM NUMA1 AEBP1 NUAK1 FBXO28 VAMP1
PCSK1N TAF10 ARL4C PDE10A CTH INSR TBL1X PRRC2A BRD2 PRSS8 APH1A PNMA8A MKNK2 CLCN7 LITAF FHOD3 FOLH1B CD3E SF3A2 ALDH4A1 POMZP3 RFNG ACTR2 LEFTY1 CAMK2B
RABEP2 DIO1 BLNK TREM1 PDCD4 IL7R CYTH1 KLK5 KCNN2 LRRC8D CD74 ATP5F1D CDH1 PTGER4 CAMTA1 LRRC15 PAEP ANXA6 PGGHG FCER1A RBPJ SSBP3 CYP17A1 SPATA20 CRCP
USP47 GLS2 FADS1 APBA2 SMURF2 BAX GRAMD4 CUL9 DKFZP586I1420 VPS51 MTARC1 MLPH FSD1 PDE2A AHDC1 CD2 USP3 TFDP2 CRYBG3 JOSD1 ABCC3 NOX4 ZNF93 PDLIM4

Decreased expression (249):
S100P, SSBP2, BMP4, CLU, ALDH1A1, AKR1C3, CFH, S100A9, DLK1, FABP4, AKR1B10, FXYD3, SERPINB5, DAPK1, IMPA2, DNAJA3, TCIM, ID1, CD59, SLPI, ITGA6, MALL, FRZB, CDC20, TSPAN13,
FABP5, HIGD1A, TMEM100, MYBPC1, TM4SF1, CSRP3, PSMD10, IFI27, MYO5C, TOX3, SPP1, MAP7, PRDX4, PLA2G2A, LTF, HOPX, CHPT1, MNAT1, PCSK6, HBB, PCNA, MTUS1, HPGD, PBX1, TFPI,
LYZ, KLF5, FGFR3, CXCL13, HMGCS2, ANXA1, CLIC5, S100A8, MAGEA3, TSPAN8, CSTA, DSG3, CEMIP2, SELENOP, ADIRF, SCRG1, SERPINB9, PLPP3, DKK1, STOM, KRT6A, ADH5, DAXX, SAP30, S100A7,
NDUFB3, SOX9, GATM, PITX1, LMO2, TMEM165, ANOS1, GPRC5A, KRT6B, C1S, CDS1, SPARCL1, PI3, TMEM47, COPS7A, TJP2, RHOBTB3, VPS72, SPRR3, TNFAIP2, HAPLN1, CXCL14, SEPTIN11, ZNF185, RHOA,
CCN2, SNX5, PIP5K1B, CA2, PPP3CA, FOXF1, NUDT9, FGF13, PSMA3, HAT1, AKR1C1, CYB5A, CLDN10, CYP26B1, PLTP, PLAT, KRT23, MB, KRT18, MTCL1, TNFSF10, POLE2, RNASE1, COMMD10, AGR2,
CD52, EPHA3, AQP1, BAG2, HSD17B2, PGD, TNNC1, RCN2, ALDH3A1, RARRES1, BHLHE40, PLBD1, MGP, SDC2, SRSF1, GALNT7, S100A2, IL15, GIMAP4, PDGFD, PPP1R3C, GPC3, MECOM, LAMA2, MGST2,
PHB1, SERPINE2, FZD10, MYOT, CXCL10, PSCA, CFAP20, TCTA, DCN, UPF3B, NEBL, ID3, RBMS1, PRDX1, CAVIN2, CD36, MYL1, CHN1, JCHAIN, SMPX, RDX, COL3A1, NUP37, ATF3, COX7B,
LYPD3, TPBG, PLK1, SYNM, KRT17, SFN, PLS1, XK, TRIM29, ACSL5, ERG, CEACAM6, MET, FNDC3B, JPT1, ATP5MC1, CYB5R2, PAPSS1, C1R, KRT16, NCOA1, NR1H3, ARFIP1, MYO1C, MPZL2,
KDM5D, KLK6, CDKN3, C1GALT1C1, EIF1AY, MEF2C, ALDH18A1, GPX2, TIMM8B, FBLN1, APOO, TCF12, CCL8, C1QTNF3, SUB1, CTSG, PSMD11, SLC26A2, LRIG1, GAPDH, UQCRC2, MME, ACTC1, KLF4, DIO2,
HPF1, GAS1, KCNN4, CD34, CAV2, MAPK6, FLRT2, HOXB2, CD302, SKP1, FEZ2, CRISP3, CKS2, TCF4, KIF20A, TCEAL9, SERPINA1, TSPAN3, COMMD3, PMP22, GABARAPL2, JAM3, MFAP4, SERPINA3

Set: HAPLN2
Link: https://ncbi.nlm.nih.gov/gene/60484
